# BRD-K59701963

Organism: Homo sapiens
Source: Harmonizome dataset LINCS L1000 CMAP Chemical Perturbation Consensus Signatures
Set type: small molecule perturbation
Association: gene-small molecule associations by differential expression of gene following small molecule perturbation
Measurement: gene expression by L1000 assay

Increased expression (236):
FEZ1, UBE2L6, RAMP2, HDAC4, ASCC3, ATP5IF1, PSMB9, S100A13, FYN, SRGN, LDHA, PSME1, NENF, HADHA, ADGRG2, COLEC12, SNRNP27, RAP1B, TNNI3, DUSP14, VAMP5, CIDEC, COQ3, CAT, AGT,
FRG1, HLA-C, FBXL5, KLHDC2, EFNB3, TMEM74B, MMP1, CIDEA, MICB, ECH1, AK1, CADM3, DECR1, PPP1R2, TGM3, SOHLH2, HLA-B, RALYL, TIPARP, PLA2G2A, CBR4, C5orf22, DCTN3, NSG1, IRF2,
MMP10, PNMA1, HOXD10, CLEC3B, KIFBP, TUBB2B, ITGAL, GMPR, PCDHB6, SPCS3, CDK5R1, BTN3A1, ADAMTS2, HLA-F, ACTR6, ZNF329, KLRD1, BTN3A3, S100A4, SCRG1, MRPS10, RASIP1, GPR137B, CRNN, KLK13,
ITK, GYG2, SLC67A2, ECI2, MYL12A, MTO1, ELOVL6, KAZALD1, SLC25A20, LEF1, MRPS31, ALDH1A2, MAF, CEP76, IFI16, GRHPR, GPX3, PRRX2, IFI35, SLC30A9, HBQ1, RNF5, TSG101, MYL7, CD3D,
H2BC21, RAP1GAP, TUBA3D, APOO, HEXB, BCL11B, GALR2, PENK, HOXA2, HLA-G, KIF11, DKK2, SDHC, NYNRIN, PSMB8, HP, HBBP1, TMT1A, XCL1, C1GALT1C1, CASP7, CRCT1, NDEL1, ERCC5, SLC25A4,
SSTR4, PBK, NIPSNAP1, TMEM14A, NMRK1, FXYD1, APOB, CASP3, GNAL, CCDC70, IFT25, ING2, CALCB, NAA11, HTATIP2, TAF11, OLFML3, PRG4, HBZ, DPY19L1P1, TMEM9B, DUSP11, CDK17, CRYAB, SMARCD3,
CIB2, TMEM41B, NDC80, HLA-DMA, MYOZ1, TBL2, RNASE1, ADH5, DHX29, SH3GL3, HMGB2, USP33, UFSP2, TMED5, STK17A, FBLN1, PRKAR2B, GZMB, NDUFB11, STXBP1, MSMO1, ZSCAN18, KLHDC10, PIR, SP2,
EMP1, BNIP3, IFITM1, BCL7B, HS2ST1, HCP5, TAP1, PHTF2, PPP1R8, FAM107A, TPM1, LCMT1, DNAJC8, GPD1, OXCT1, APLNR, SELENBP1, KCNC3, ABCD3, TKTL1, SH3BGR, ZNF165, STX12, FABP4, PCMT1,
ALOX12, LANCL1, YES1, TBX1, PSMG2, PLEKHF1, RAE1, HIPK1, CLEC2B, MOB1A, GOLM1, HROB, OSTM1, DRC11, C22orf31, EIF1B, SEC23A, PANK2, CEMIP2, POP4, DDX60, H2AC6, H1-2, GLO1, SLC25A3,
CD36, BPGM, ITGAE, KLHL11, IP6K2, MYH6, CENPU, KRCC1, HACD2, DYNC1LI1, SNRK

Decreased expression (258):
HTR1E, PTPN1, EPB41L4B, KPNA1, CNOT7, DCAF13, ETS2, NUFIP1, GNL3L, PLIN3, RAB3GAP1, AGTR2, TNS3, BDH1, SCAI, INSR, CYP11B2, SPPL2B, HTN1, ASH1L, UAP1L1, ITPR1, HTN3, SHC3, SLC18A1,
MTUS2, NOP2, CPNE1, SYNJ2, RUFY3, JUP, ELAVL3, PLCB4, POLG, ZXDB, POLR1F, CORO7, ZNF93, CGREF1, MUC7, SMG1, ADGRE2, CD101, BCAT1, EMSY, ARHGAP32, SLCO1A2, SLC35E1, SLC44A1, RPL4,
PLEKHA2, SLC25A37, TLR5, SMIM2, USP49, LAS1L, UBIAD1, RASA2, QTRT1, FRMPD4, TBC1D8B, CAPG, GPATCH4, CHM, CHST7, LRRC37A4P, TRPV6, MYOG, CFAP44, ARMCX4, INHBC, GPR157, EPB41L1, METTL8, SMR3B,
PLXNA2, SIRPB1, CCND1, RFX7, CACNA1D, KIF3B, NDUFAF7, COA7, CDHR1, BID, FABP2, GNA12, NLRP3, ARHGAP22, TSPAN2, QTGAL, SERPINI2, TTLL4, ELK4, ACTN1, ZNF281, KXD1, CAMSAP1, MYF5, ADGRB3,
CD82, KHDRBS3, ARF6, AKT3, NBEA, MLF2, NR1H4, CEP83, SEMA6A, TAS2R4, ZNF224, TNFSF15, DDX21, MYO1C, NUDT7, TAF6, LINC00474, TAF1D, HEATR1, EIF3G, BAHCC1, ATG7, TSR3, HK2, CHD4,
STAU1, SATB2, SHFL, REPS1, TSEN2, MROH9, SLC25A12, RBM41, RRP12, MOGAT2, MYO7B, ARFGEF2, RNF216, LONP1, SMG7, SETD5, FBXW7, TMEM63A, SMR3A, LTK, RGS5, ATG10, ATF7, XYLB, PPP1R14B,
MRPL4, PDP1, DMD, PPFIBP2, SCN2B, TFEB, CCDC82, CRH, ZNF22, TACC2, IPO9, CHML, TTLL7, DENND3, MOBP, C2CD3, LPAR4, JRKL, NALF1, DHRS2, PEX26, DENND5B, RFTN1, UNC13A, YAP1,
DCAF17, SIGLEC15, HUNK, GATAD2A, KCNA3, CDC42SE1, USB1, SCRN3, SLC4A8, CDX2, ANO1, DENND4A, ETV6, TIMM13, GSTP1, TTBK2, ABCA11P, ZNF750, ZNF696, MYL10, PTER, IGF2BP1, ERCC4, TMEM212, ADAMTSL3,
ZBTB24, PPFIBP1, BCS1L, LHPP, TBX4, ENTR1, MTAP, PPAN, VDAC1, DYNC1I2, PA2G4, WDR74, NOP10, DHX35, LINC01278, USP10, LHCGR, FPGS, DOP1B, KLF7, PITX2, CRX, SLC22A13, LDAF1, ZNF506,
MYH15, LINC00472, HACD3, SSPN, FAM163A, HS3ST3A1, MED13, FEV, FLCN, H1-0, WDR18, KCNV1, KRT32, HGS, DALRD3, SHLD2, FCHO1, ETV5, GLOD4, TAS2R3, LPP, COPA, SSTR2, HDAC9, NOL6,
CRYGD, ZCCHC2, GPLD1, CC2D2B, USP13, DCAF16, CUL5, MDM4
